# P2RY8 knockdown 96h MCF7

Organism: Homo sapiens
Source: Enrichr library L1000 Kinase and GPCR Perturbations
Set type: genes differentially expressed after knockdown, knockout, mutation or overexpression of the named gene
Resource: https://clue.io/

Up-regulated or higher (300):
AAMDC, ABCC2, ABHD10, ABITRAM, ACOT8, ACTL8, ADARB2, ADCY2, ADISSP, ADRA2C, ADSL, AGBL2, AGRP, ALDH8A1, ALX4, APEX2, APOA1, APOBR, APOC1, APOC3, APOE, APOL5, APOO, ARFGAP3, ARHGAP4,
ARHGEF4, ASIC3, B3GALT1, B9D1, BBOF1, BBOX1, BIN3-IT1, BMP8B, BPY2, C10orf88, C1orf105, C22orf31, CA7, CAAP1, CAPZA1, CCDC40, CENPC, CEP57, CETN3, CFAP298, CHAT, CHMP5, CHPT1, CHST5, CKB,
CLUH, COX16, CREM, CRHR2, CRYBB2, CRYGA, CTAG2, CUL2, CUL9, DCAF1, DDO, DEF8, DIS3, DNAI7, DNAJC6, DNASE1, DPH5, DTWD1, DYNC2I1, EFNA2, EFR3B, ELP6, EMC2, EML3, ENSA,
ENTREP2, EPCIP, EPM2A, EPN2, ERICH1, ETFA, ETS2, EXD3, EXTL1, FAM120A, FARS2, FBXW10B, FBXW4P1, FGF20, FGF8, FHL5, FKBPL, FLJ11292, FLJ20712, FLRT1, FOLR3, FOXE3, FRMD1, FRS3, FSHB,
GABRB2, GABRQ, GABRR2, GAS8-AS1, GCKR, GFOD1, GJA9, GLUD1, GMDS, GPD1, GPNMB, GPR4, GPSM3, GRID2, GRM5, GTF2A1, GUCY1A2, HEXA, HIGD2A, HMGA2, HOXA3, HPS6, HTR4, IFI44, IFT56,
IKZF1, IL9, INE1, IQCK, IRF8, IVNS1ABP, KCNA10, KCNAB1, KCNJ5, KCNK15, KHDRBS2, KIT, KLHL35, KRT19P2, KRT8, LOC100507164, LPAL2, LRIT1, LYPLA1, MAPKAPK5-AS1, MDH1, MEOX1, MFSD11, MGC2889, MRNIP,
MRPS7, MS4A2, MTHFD2L, MYCNOS, MYL9, NAA40, NCKIPSD, NDST1, NDUFB6, NDUFV1, NECAP1, NEUROG1, NPY6RP, NR1H2, OIP5, ONECUT2, OPRD1, OR10C1, OTUD7B, OVOL2, P2RX2, PAFAH1B2, PAGE1, PCDHA9, PCDHGA8,
PDE1C, PDE7B, PDHA1, PDIA2, PDSS2, PEX11A, PHLPP1, PIGO, PKD1L1-AS1, PLCH1, PLEKHG3, PMFBP1, PMVK, POPDC2, PPIL6, PPIP5K2, PPP1R2C, PPP6R1, PRAMEF11, PRB4, PRDM9, PRO2964, PRY, PSMB1, PSMD5,
PTPN7, PTPRT, PWP1, PYROXD1, QTMAN, RABGGTA, RAD17, RANBP10, RASL12, RBM28, RBM4, RBMXL2, RCVRN, RGS13, RO60, RPAIN, RPGRIP1, RPL19, RPL21, RPL23A, RPL32, RPL41, RPS15A, RPS18, RPS19,
RPS3A, RPS4X, RREB1, RRP8, RSPH14, RUSC2, SCN2A, SCRT1, SDHB, SH2B2, SH3GLB1, SIRT5, SLC19A4P, SLC1A7, SLC35A3, SLC7A10, SLC9A3, SMCP, SMPD2, SOSTDC1, SP110, SPATA6, SPPL2B, SPTLC3, SREBF2,
SRPX2, SYT12, TAAR3P, TAF1B, TBC1D12, TBC1D19, TBC1D2B, TBCB, TBL1XR1, TEX13A, TEX28, TIAM2, TLX3, TMEM186, TMEM45A, TMEM9B, TNS1, TREM2, TRIM9, TRPV5, TSFM, TTC1, TTLL7, TTYH1, TUB,
TUBB7P, UBE2K, UBQLN3, UCHL5, ULK4, UNC119B, UNC13A, UNC50, UQCC1, USE1, USP2, VAMP4, WBP1L, WDR74, WNK1, WNT2B, WNT8B, YY2, ZFHX2, ZNF23, ZNF334, ZNF484, ZNF589, ZNF778, ZPR1P1

Down-regulated or lower (300):
AAGAB, AARS1, ACOXL, ACTL6B, ADAM11, ADAM20, ADPRH, AFG2B, AGFG2, AGL, AKT3, ANKLE2, ANKRD2, APBA1, APH1B, ARHGEF10L, ATF6B, ATP5MC2, B4GALT1, BCAS3, BCL7B, BLVRA, BMP1, BNIP3, C3orf52,
C8A, CABP5, CACNB3, CAPN11, CARD10, CASP2, CBL, CBLL1, CBR1, CBS, CBX2, CCL17, CD226, CD52, CD8B, CDH20, CDIPT, CDK10, CDK4, CDK5RAP3, CEACAM21, CEP85, CFAP74, CHD7, CHRNA4,
CHRNB2, CHRNE, CLSTN3, CLTC, CNOT2, CPSF1, CREB1, CSN1S1, CSN2, CSNK1G1, CSRNP2, CUX2, CYP2C8, DBP, DCLRE1B, DHX29, DIO3, DKFZP434A062, DNM1, DNMT3L, DOLPP1, DZIP1, EDN1, EHBP1, EIF4G2,
EIF5, ELK4, EMD, ENDOG, EPHX3, ESPN, FAM149B1, FGFR1, FRMD4B, GABRG3, GATA3, GATAD1, GDF15, GOLGA1, GORASP1, GPR176, GPR35, GRM1, GRN, GSTP1, GTF2IRD1, GTF3C4, GUCY2D, H2AC15, H3C1,
HCN2, HIPK3, HLA-DQB2, HNF4A, HRH3, HYAL4, IFNA10, IGF2R, ILF3, ILK, IQCE, IRAK4, ITGB5, KANSL1L, KCNC4, KCNE1, KCNJ14, KDELR2, KHK, KIF20B, KLHL20, KLHL28, KLK13, KLRD1, LAG3,
LARP4, LARP4B, LGI2, LHX5, LIM2, LIMK1, LMOD1, LOC100129648, LOC399491, LOC730227, LPA, LPAR2, LRCH1, LRIG2, MACF1, MAGEB3, MAGI1, MAN2C1, MAP1A, MAP3K2, MAP3K9, MAPK11, MARK2, MBOAT7, MED14,
MIER2, MON1B, MON2, MRPS35, MSLN, MTNR1A, MTNR1B, MYLK, MYOD1, N4BP3, NAE1, NAGPA, NAV2, NCR3, NEFL, NFKBIE, NISCH, NLRX1, NOD2, NPAT, NPEPL1, NPY, NRF1, NRIP1, NRP1,
NSUN5P1, NTAN1, NUMB, OAZ1, OPA3, OR10H1, OR51E2, OR7A17, OSBP, OXCT2, PAK1, PCDHA10, PCDHA2, PCDHGA9, PCDHGB5, PCSK5, PCYOX1L, PDPR, PFKFB4, PHF20L1, PIP5K1C, PLAUR, PLCB2, PLOD3, PLPPR3,
POU2F3, POU6F1, PPIEL, PPP4R3A, PRDM16, PRKCSH, PROZ, PRSS22, PSMD7, PTBP3, PVT1, PXN, RAB40AL, RABGAP1, RAP2B, RASA4, RBM25, RBP3, RC3H2, RELB, RFC5, RHBDL1, RIF1, RLN2, RNF216,
RNPEPL1, RPH3AL, RPS6KB1, RTCA, SARDH, SCARA3, SETD2, SETD4, SF3B2, SHBG, SLC25A42, SLC35B1, SLC39A9, SLC44A1, SLC5A6, SLC5A7, SLC61A1, SLC9A5, SMARCC2, SNTB2, SORT1, SP1, SPAG4, SPATS2L, SPTLC1,
SQSTM1, SRSF1, SSNA1, ST8SIA2, STAT2, STK25, STX11, STX6, TAS2R7, TAX1BP1, TBC1D22B, TBX5, TCL6, TEX41, THADA, TLK2, TM2D3, TMEM151B, TMPO, TNFRSF25, TP53, TPST1, TRAV8-3, TRBV10-2, TRIM32,
TRIM44, TRPC1, TTC3, TUBA3C, TUT7, UBE2D1, UPK1A, USH2A, UTP14A, VPS51, VPS54, WDR59, WRNIP1, ZC4H2, ZDHHC13, ZKSCAN1, ZNF221, ZNF266, ZNF273, ZNF510, ZNF696, ZNF79, ZNF813, ZNHIT1, ZWILCH
